Set: POU2F3
Species: Homo sapiens
Database: Harmonizome dataset CM4AI KOLF21J CRISPRi Gene Perturbation Atlas
Description: POU class 2 homeobox 3. This gene encodes a member of the POU domain family of transcription factors. POU domain transcription factors bind to a specific octamer DNA motif and regulate cell type-specific differentiation pathways. The encoded protein is primarily expressed in the epidermis, and plays a critical role in keratinocyte proliferation and differentiation. The encoded protein is also a candidate tumor suppressor protein, and aberrant promoter methylation of this gene may play a role in cervical cancer. Alternatively spliced transcript variants encoding multiple isoforms have been observed for this gene. [provided by RefSeq, Sep 2011] (NCBI Entrez Gene Database, 25833)
Set type: gene perturbation
Association: gene-gene perturbation associations by differential expression of gene A following perturbation of gene B
Measurement: gene expression by RNA-seq

Increased expression (204):
PDE6A AZGP1 SIRPB2 TMEM191B GJA10 WT1 LRRC53 KCNJ9 PAX3 DDN PGBDF TM4SF1 VWA5B2 MS4A4A KLRK1 HEATR9 PLIN1 PRELP GLUD2 PRSS41 LYVE1 OPRL1 TRIM73 PTK6 ACOT12
ASGR2 MAS1 THEMIS RXRG SLC22A9 SLC10A5 SPINK14 NPIPA3 TMEM121 TRIM77 RFPL2 AVPR2 TRPV5 LY6G6F LCN12 F2 S100A1 SGCG XPNPEP2 LOC124906892 PTH1R C3AR1 AVPR1A AVPR1B LTB4R2
HBG2 LOC124901449 CXCL13 TCIM DEPP1 GPRASP3 PRR20G CIMAP1C SPAAR ACP7 CIBAR2 CFAP97D1 H2BC3 ALKAL1 HTRA4 FOXN4 PDC NR1I3 CATSPER4 CBLN3 CLDN9 CFAP99 CD300LG SCARA5 PIGZ
LRIT3 FAM186A CCR3 C20orf202 CYP2C9 IFIT1B WDR64 FOXD4L5 GPR83 PLEK2 MS4A13 GJA5 IL23R CFH C8orf89 HOPX VWA7 CCL15 COX7B2 TTC9B WFDC8 SCML4 CTAGE9 C11orf91 BTNL3
CERKL RBMXL2 MR1 NIM1K ITGBL1 DUSP26 KLK14 EGR4 CCDC154 OR52N4 GJC2 ZNF831 CXorf49C FAIM2 IGIP LY6G6D LGALS14 ORM2 NCR3 IDI2 PGR GSTA1 SMIM17 TPPP2 RIPPLY2
IGF2 APOF TMIGD2 PDCD1 DNAJC22 BANF2 TCN1 TBC1D28 NRGN MMEL1 CLCNKA WFDC10A AOC3 NLRP6 CD226 FGF10 CABP5 SMCO3 TIGIT NGB COL11A2 CMTM2 FER1L6 FERRY3 MYRF
S1PR1 PLCXD2 DDX42 SLC31A2 NPIPA6 MYH2 INSM1 LY6G6C MEI1 DOCK1 CNNM1 LRP5 NUFIP1 FIG4 SMYD3 NRBP2 PRR11 CHMP4A EFR3A SUPT20H CBY3 SPAG4 GPX8 TDRD5 KCNJ10
RTN3 KCTD8 EEA1 VWC2L ADAMTS16 SLCO1A2 SP100 GADL1 IPO5 TMEM242 AGAP1 GRB7 CRIM1 ARL8B RCAN1 NADK TMEM9 EFCAB7 KPNA1 CCHCR1 SPR ZNF398 STIMATE CEBPZOS OTUD7B
AGBL5 MRPS11 PHF8 NAGA

Decreased expression (110):
- PRDM1 (PR/SET domain 1)
- ERVFRD-1 (endogenous retrovirus group FRD member 1, envelope)
- CD48 (CD48 molecule)
- KCNG2 (potassium voltage-gated channel modifier subfamily G member 2)
- SACK1A (scaffolding CK1 anchoring protein A)
- C1QTNF1 (C1q and TNF related 1)
- PRSS22 (serine protease 22)
- GAB3 (GRB2 associated binding protein 3)
- ALOX15 (arachidonate 15-lipoxygenase)
- SLC5A2 (solute carrier family 5 member 2)
- LGALS7B (galectin 7B)
- PANO1 (proapoptotic nucleolar protein 1)
- UPK3A (uroplakin 3A)
- LOX (lysyl oxidase)
- RGL4 (ral guanine nucleotide dissociation stimulator like 4)
- KLHL35 (kelch like family member 35)
- PVRIG (PVR related immunoglobulin domain containing)
- SLC51B (SLC51 subunit beta)
- LRRC61 (leucine rich repeat containing 61)
- TTLL10 (tubulin tyrosine ligase like 10)
- SPINK1 (serine peptidase inhibitor Kazal type 1)
- CLRN1 (clarin 1)
- CATSPERT (catsper channel auxiliary subunit tau)
- GBX1 (gastrulation brain homeobox 1)
- ASB14 (ankyrin repeat and SOCS box containing 14)
- PCDHAC1 (protocadherin alpha subfamily C, 1)
- ITGB7 (integrin subunit beta 7)
- INCA1 (inhibitor of CDK, cyclin A1 interacting protein 1)
- DMRT1 (doublesex and mab-3 related transcription factor 1)
- FLACC1 (flagellum associated containing coiled-coil domains 1)
- PDZD9 (PDZ domain containing 9)
- UPK1A (uroplakin 1A)
- CXCR6 (C-X-C motif chemokine receptor 6)
- TMPRSS6 (transmembrane serine protease 6)
- GNGT2 (G protein subunit gamma transducin 2)
- NFIX (nuclear factor I X)
- TMEM139 (transmembrane protein 139)
- SERPINA5 (serpin family A member 5)
- PCDHA13 (protocadherin alpha 13)
- OR1F1 (olfactory receptor family 1 subfamily F member 1)
- SH2D5 (SH2 domain containing 5)
- FUNDC1 (FUN14 domain containing 1)
- ZNF181 (zinc finger protein 181)
- HHIPL1 (HHIP like 1)
- DGKI (diacylglycerol kinase iota)
- CA7 (carbonic anhydrase 7)
- OR6A2 (olfactory receptor family 6 subfamily A member 2)
- IKZF1 (IKAROS family zinc finger 1)
- ZNF675 (zinc finger protein 675)
- DDT (D-dopachrome tautomerase)
- IL6ST-DT (IL6ST divergent transcript)
- CFAP418 (cilia and flagella associated protein 418)
- RBM46 (RNA binding motif protein 46)
- IL17RD (interleukin 17 receptor D)
- SH3GL1 (SH3 domain containing GRB2 like 1, endophilin A2)
- GPHA2 (glycoprotein hormone subunit alpha 2)
- MRPL44 (mitochondrial ribosomal protein L44)
- FNBP1 (formin binding protein 1)
- SLC67A1 (solute carrier family 67 member 1)
- RBBP9 (RB binding protein 9, serine hydrolase)
- NAIP (NLR family apoptosis inhibitory protein)
- COL8A2 (collagen type VIII alpha 2 chain)
- SLC68A1 (solute carrier family 68 member 1)
- TCEANC (transcription elongation factor A N-terminal and central domain containing)
- NSUN2 (NOP2/Sun RNA methyltransferase 2)
- RNF135 (ring finger protein 135)
- CASC3 (CASC3 exon junction complex subunit)
- DDX18 (DEAD-box helicase 18)
- POLR1H (RNA polymerase I subunit H)
- TTI2 (TELO2 interacting protein 2)
- HCST (hematopoietic cell signal transducer)
- PPP1R36 (protein phosphatase 1 regulatory subunit 36)
- C2CD4D (C2 calcium dependent domain containing 4D)
- CROT (carnitine O-octanoyltransferase)
- CAMK1G (calcium/calmodulin dependent protein kinase IG)
- CELA2B (chymotrypsin like elastase 2B)
- GIGYF2 (GRB10 interacting GYF protein 2)
- CNN3 (calponin 3)
- DEUP1 (deuterosome assembly protein 1)
- FGF16 (fibroblast growth factor 16)
- CCDC69 (coiled-coil domain containing 69)
- UBE2F (ubiquitin conjugating enzyme E2 F (putative))
- UQCR11 (ubiquinol-cytochrome c reductase, complex III subunit XI)
- MOCS3 (molybdenum cofactor synthesis 3)
- AKNA (AT-hook transcription factor)
- SFMBT1 (Scm like with four mbt domains 1)
- TXNDC17 (thioredoxin domain containing 17)
- ADCY1 (adenylate cyclase 1)
- TGOLN2 (trans-golgi network protein 2)
- MMP2 (matrix metallopeptidase 2)
- SCML1 (Scm polycomb group protein like 1)
- MARCHF11 (membrane associated ring-CH-type finger 11)
- DUSP4 (dual specificity phosphatase 4)
- MLF2 (myeloid leukemia factor 2)
- GRHL2 (grainyhead like transcription factor 2)
- CHRM2 (cholinergic receptor muscarinic 2)
- TINCR (TINCR ubiquitin domain containing)
- NEK11 (NIMA related kinase 11)
- TRIM22 (tripartite motif containing 22)
- LONP1 (lon peptidase 1, mitochondrial)
- TSPAN15 (tetraspanin 15)
- KIAA0319 (KIAA0319)
- INPP4A (inositol polyphosphate-4-phosphatase type I A)
- ZNF256 (zinc finger protein 256)
- SLC39A1 (solute carrier family 39 member 1)
- LASP1 (LIM and SH3 protein 1)
- HNRNPA1L3 (heterogeneous nuclear ribonucleoprotein A1 like 3)
- RWDD2A (RWD domain containing 2A)
- AKAP8 (A-kinase anchoring protein 8)
- DAAM1 (dishevelled associated activator of morphogenesis 1)
